Organism: Mus musculus
Source: Enrichr library RNAseq Automatic GEO Signatures Mouse
Set type: genes differentially expressed between conditions of a GEO RNA-seq study

Up-regulated or higher (250):
Smarcb1, Pir, Lratd1, Acad10, Oplah, Ubb-ps, Camp, Tstd1, Stxbp2, Gstm2, Tuba4a, Glp2r, Adi1, Ubxn8, Tmem33, Hmga1, Slc31a1, Gclm, Fat3, Src, Pid1, Btc, Slc9a6, Abhd6, Dpyd,
Kcnt1, Shisa2, Pebp1, Bphl, Gins2, Gde1, Tmt1a, Tmem205, Basp1, Dzip3, Tnip1, Slc18a1, mt-Nd4, Efhd2, Myh14, Acox2, Suds3, Gsr, 2810459M11Rik, Cyp46a1, Gabrb3, Aass, Rnf180, Lama1, Nsun2,
Astn2, Trafd1, Atoh8, Rida, Net1, Lgr4, Ube3d, Tmbim6, Teddm2, Abat, Ahcyl, Chac1, Coq8a, Gpx4, Tlcd4, Glyat, Sbsn, Ociad2, Nfkb2, Niban2, Micall2, Cyp51, Rab15, Cat, Cadm1,
Vgll4, Lgi3, Uox, Tmem106c, Cryz, Ldhd, 2010106E10Rik, Sord, Rnaset2b, Mvp, Fbxo31, Cgnl1, Esrp2, Sox12, Pgrmc1, Mt2, Vti1b, Cyp2b10, Fam241b, Cnga4, Xpc, Ighv2-9-1, Inca1, Smim1, Tdo2,
Cep131, Rnf149, Tmem132a, Slc16a1, Hs3st6, H2-DMb1, Gm29216, Tmem164, Ufc1, Cyp2d9, Depdc7, Chmp4b, Fbxo44, Pwwp3b, Aldh1a1, Fads1, Ogdhl, Hook1, Nek2, Grina, Pank1, Cdk18, Pecr, Folh1, Nipsnap1,
Akip1, Pctp, Rundc3a, mt-Co2, Gmds, Tmem37, Msmo1, Sqle, Maoa, Mthfd2, Cbr1, Vipr2, Gbp11, Srxn1, Mt1, Gsta3, Sugct, Glul, Relb, Aup1, Adam8, Pacc1, Itm2c, Podxl2, mt-Atp6,
Got1, Echdc3, Crlf2, Tmem97, Cbr3, Il17re, Mink1, Pllp, Gstm1, Bod1, Stx6, Entpd5, Fgr, Prpf6, Timp1, Fuca1, Ttc39c, Snph, Rhou, Amfr, Tmem19, Mrps18a, Gas6, Rogdi, C2cd2l,
Arhgap22, Stard3, Ephx1, Bpnt1, Csf2ra, Igsf9, Rab4a, Mpp1, Ighv1-15, Cyp27a1, Syngr2, Chaf1a, Creb3l1, Ube2e3, Zfp968, Dcstamp, Nhp2, Dusp15, Retsat, Syt3, Tsku, Gsto1, Pigr, Aox1, Fth1,
Slc39a11, Slc22a1, Tnni3, Apoc3, Serpina3k, Sgms2, Dad1, Stmn1, Slc68a1, Ost4, Pnpla7, Kdelr2, Rgma, Rgn, Ddrgk1, mt-Nd4l, Ppp1r26, Gm7694, Nat8l, Cyp2f2, Atp6v1c2, Chchd10, Abhd3, Adam23, Arrb2,
Ass1, Drap1, Gstp1, Trim29, Ftl1, Mrpl45, Abcc3, Mat1a, Tesc, Slc2a12, mt-Nd3, Slc38a3, Tpd52, Fkbp2, Atp1a3, Cpsf3, Psmd10, Thap4, Odc1, Hacd2, Igkv14-111, Ninj1, Ntpcr, Mia2, Txn1

Down-regulated or lower (250):
0610030E20Rik 4930523C07Rik A530016L24Rik Aatk Abcg2 Abhd5 Abi3bp Ablim1 Ablim2 AC132444.6 Acer2 Acsl1 Adam12 Adgrf5 Adig Afap1 Agk Agps Akap12 Amer1 Amy1 Angptl4 Aox3 Apc Apol6
Arhgap31 Armc8 Arnt Arxes1 Asb1 Aspa Atg3 Atp2a3 Atp2b4 Atxn1l Atxn3 AW549877 BC003965 Bcl2l10 Brox C9orf72 Camsap2 Cavin2 Ccm2l Cd209d Cdc25b Cdk12 Cdkn2b Cdon Cebpg
Celf1 Cep85l Cflar Chadl Chd7 Chml Chp2 Chst15 Clec10a Clec14a Clec1a Cnr1 Cpeb3 Cramp1 Csnk1e Ctcfl D430019H16Rik Daam1 Dbt Dcst1 Dcun1d3 Ddhd2 Dennd2d Dlc1 Dmxl2
Dock11 Dock9 Dolk Dolpp1 Dpep1 Dpt Dsel Ebf1 Ecm2 Efna5 Elmod2 Emcn Emp1 Exoc8 Fam117b Fam241a Ffar2 Fgd5 Fitm2 Fktn Foxo1 G0s2 Gabpa Galnt15 Galnt4
Gdi1 Glce Gm10392 Gm15519 Gm17132 Gm42669 Gm42927 Gm43498 Gm44715 Gm5578 Gm5627 GM9864 Gng11 Gpatch2 Gpr156 Grap Grem2 Gypc H2-D1 Heph Hic2 Hif1an Hycc1 Hycc2 Ifi27l2a
Ighv12-3 Ints7 Jcad Kctd3 Klhl20 Krit1 Lamb1 Lepr Lgals12 Lifr Lrch1 Lrp3 Lrrc58 Mapk6 Ebf3 Mbd5 Mgat5 Mid2 Mideas Miga2 Mindy2 Mlxip Mlxipl Mmrn2 Mpp7
Ms4a4d Mst1r Mtx3 Mxd1 Nap1l1 Nap1l5 Nav3 Nnat Noct Nrg4 Nrip1 Nrp2 Olfml2a Osbpl11 Otud7b Pank3 Pde2a Pdp2 Pdzd2 Pecam1 Pfkfb1 Phlpp2 Pim3 Plin4 Pnpla3
Ppip5k1 Ppp1r15b Mbp Prkag2 Procr Prokr1 Pwwp3a Pxdn Rasal2 Rbfox2 Rbsn Rc3h1 Rgcc Rgs4 Rnf144a Rreb1 Rxrg Samd8 Selp Sema5a Sgcb Sh3glb2 Six1 Slc16a10 Slc2a4
Slc7a10 Smg5 Sncaip Snrk Sowahc Spaar Spring1 Stc2 Stox2 Sun2 Sycp3 Syn2 Synpo2 Taf2 Tanc1 Tbc1d4 Tek Tet3 Tfpi Tgfbr3 Thbd Thbs2 Thsd7a Tjp1 Tmeff1
Tmem18 Tnrc6b Tnrc6c Tob1 Trak2 Trim56 Trpc1 Trpv2 Trub2 Tspan12 Ucp3 Urb1 Usp36 Vcl Wwtr1 Ylpm1 Zbed6 Zbtb38 Zbtb5 Zfp160 Zfp229 Zfp275 Zfp445 Zfta Znfx1

Set: Post-Developmental Deletion Adipocytes Autophagy GSE120983 1
Study: GSE120983
